# AC-45-EE32_0.1uM

Organism: Homo sapiens
Source: Harmonizome dataset NIBR DRUG-seq U2OS MoA Box Gene Expression Profiles
Set type: drug perturbation
Association: gene-drug perturbation associations by differential expression of gene following drug perturbation
Measurement: gene expression by RNA-seq

Dose=0.1uM, 3-Hydroxy-15-methyl-2-(13-methyltetradecanoylamino)hexadecane-1-sulfonic acid (Novartis, 85090700)

Increased expression (27):
TIMM8B, FAU, LGALS1, RPL11, RPL30, PSMB3, ATP5ME, POLR2L, BOLA2B, NDUFA11, NME1-NME2, UQCR10, LSM7, TIMM10, NDUFB11, NBEAL1, RPL12, PSMB6, RPL28, ELOB, RPLP2, MRPL52, C19orf33, MRPL41, RPLP0,
TMEM258, RPS11

Decreased expression (3):
PCBP1 SF3B4 ACTG1

Link: https://pubchem.ncbi.nlm.nih.gov/compound/85090700
